Organism: Homo sapiens
Source: Enrichr library Old CMAP
Set type: genes differentially expressed after treatment with a drug or compound
Resource: http://www.broadinstitute.org/cmap/

Up-regulated or higher (100):
AHNAK2, AMFR, APBA2, ATP6V1D, ATP7A, BICRA, BMP2K, BTG2, CCNG2, CFAP45, CLCN6, CYP1A1, DDIT4, DIO2, DLK2, EGFL7, ENC1, EPHB2, ESR1, FABP6, FLT4, GPER1, GPR137, GRAMD2B, GSAP,
H6PD, HCAR3, HMGCS1, ID1, ID3, IDI1, IFT54, INPP5B, INPP5J, INSIG1, IRF1, KAT6A, KDM6B, KLF9, LPIN1, LTBP2, LTBP4, LYN, MAFB, MAP3K8, MDM2, MSMO1, MTM1, MXD4, NOL12,
NR2F1, NR3C1, OGFRL1, OSGIN2, PAK6, PARVA, PCDH9, PCDHA5, PCDHB3, PDCD2, PDCD6, PIP5K1A, PLA2G3, PLCD1, PPFIBP2, PPP1R3C, PPP4R4, RAB27B, RCBTB2, RGS20, RPS2, RTN2, RUNDC3B, RYR2, SFTPB,
SGCB, SGCG, SIPA1L3, SIRT4, SLC35E2A, SP1, SQLE, STMN1, STON1, STRN3, STX7, SUGP1, SVEP1, SYMPK, TBC1D19, TCP10L3, TFPI, TMEM242, TMOD1, TRAFD1, TRIM36, VWA5A, ZNF204P, ZNF423, ZNF862

Down-regulated or lower (100):
ABCC4 AMPD2 ARFGAP1 ATP8B1 AXIN1 BCL11B CBFA2T3 CCND1 CISH CNKSR1 CUEDC1 CXCL12 CYP26A1 DAPP1 DEAF1 DRC8 DSCAM EEIG1 EGR3 ERCC4 EXD3 FAM30A FCHO1 FHL2 GINS4
GJA1 GSTA4 GTF2H3 GUSBP3 H4C6 HIRA HSPB8 IER3 IFT140 IFT22 IGFBP4 KCNF1 KCNMB4 KRI1 LSM14B MAP6D1 MBTD1 METTL1 MPST MUL1 MYBL1 MYC NFKBIL1 NHERF1 NIP7
NOP2 NPY1R NPY5R OLFML2A PCDHA9 PDZK1 PEX11A PIK3R2 PIM1 PIP5K1C PLEKHM2 PMAIP1 POLH PPP4R3B PPRC1 RAPGEFL1 RASAL1 RASGRP1 RASSF1 RBBP8 RHOBTB1 SBNO2 SERPINA5 SGK1 SLC68A1
SLC6A14 SLC9A2 STAG3 STC2 TDRD1 TIMM50 TMEM183A TMPRSS3 TPBG TPCN1 TRABD TRMT2A TRMT2B TSKU UBQLN4 VWA1 WDR3 XRCC2 ZNF446 ZNF652 ZNF669 ZNF692 ZNF721 ZNF787 ZNF85

Gene set: corticosterone-3244
